Organism: Homo sapiens
Source: Enrichr library LINCS L1000 Chem Pert
Set type: genes differentially expressed after treatment with a drug or compound
Resource: https://clue.io/

Up-regulated or higher (164):
C5AR1 LGMN PSAP APLP2 HBP1 SLC7A7 TBX3 TUBB3 MAP1LC3B FABP4 HMOX1 TENT5A TGFBI ABCC5 SGCB MICAL1 DUSP14 CAST RPS4Y1 DDX3Y INSIG1 TUBB2B YPEL5 TAGLN NT5E
SCD COLEC12 TXNRD1 FOXO3 KDM5D SWAP70 FKBP1B SAT1 IFI6 FAM50A VEGFC HECA ADM CD59 JUN VCL CES1 HMGCS1 CDC25B TKTL1 CADM1 NPC2 KIF5C HLA-E CCN2
TUBB2A SERPINE2 H2BC4 BRD2 ABHD2 BNIP3L TSC22D3 SERPINI1 POR AKAP8L RHOA STOM PLK2 GRAMD2B TXNIP GSTA4 CAP1 TIPARP MMP1 KCNK3 FADS2 MAFB BEX1 STX12 HS3ST2
CTSB SQLE PCDH9 BTG1 FDFT1 NDNF RBM6 TUBA4A OPTN RHOB LSS PALLD ETV5 PRKAR2B SIDT2 HEXIM1 CALM1 GM2A IGF2R EZR QPCT PTCH1 NEBL PEG10 GDI1
STX1A EIF1AY TSPAN3 KDM3A SPTLC2 SLC2A3 LPIN1 GRN ALDOC LRP4 ATF3 KIF2C VIM ID2 FUCA1 FEZ1 MSMO1 RRAGC NPC1 NEU1 SC5D NR4A3 DSTN FLRT3 AKAP13
SLC25A4 CEMIP2 GLS PRAF2 SERINC1 RARRES1 ASMTL GATA6 ENAH MTSS1 CHGB UCHL1 TPM2 DNAJC6 ZMAT3 SOX9 PLD3 GUK1 COL11A1 MAPRE2 FN1 STUB1 NDRG4 SLC6A8 STXBP1
HMGCR MYCBP2 MT1X NDRG1 CD36 ATP2B1 SPINK2 IDI1 LYZ CYB5R1 CD24 CCDC92 PDPK1 H2BC21

Down-regulated or lower (126):
PCLAF, POLE2, PARP2, SPC25, ADGRA3, PLAGL1, CENPN, RAD51AP1, ARHGDIB, MRPL3, LOXL1, ARHGDIA, CCND1, RRS1, ADORA2B, PFAS, POLR2I, NOP16, SORL1, PLAAT4, INPP4B, FCGBP, C1QBP, PAICS, IGFBP4,
MAGOHB, CA12, TSPAN6, DNAJC15, ATF1, NETO2, CRABP1, GINS1, ESR1, LRRC17, BRCA1, GREB1, WT1, SPARCL1, TCERG1, MTHFD1, MYO5C, LYRM4, DECR1, EREG, COL14A1, DEPTOR, MUC5B, NMI, TPBG,
SLC27A2, RASGRP1, MUC16, MDK, GALNT12, MPO, ITM2A, ADH1C, TMEM97, MCM6, SPDEF, DCTD, CDC25A, HDGF, IGLL1, PLAT, DEFB1, HDGFL3, MRPL19, UNG, SNRPE, NNT, CCNA2, CXCL14, DUT,
NIBAN1, CD69, DPT, NME4, PRIM1, ICAM3, XBP1, IFITM2, BDH1, GUCY1B1, MRPL11, TSEN2, HOXB7, ZNF512B, ARMCX6, PTGIS, MCM5, CRABP2, PCBD1, CD58, SLC2A10, WDR12, IFITM3, SLC2A4RG, SPR,
TLCD3A, KLK11, NBN, TRIP6, SPINK5, LSM5, SUV39H1, LPGAT1, KRT4, MCM2, PRSS23, NUP62, MYB, LMNB1, SLC39A8, FLOT1, ALDH5A1, TACSTD2, APEX1, RHCG, BCL2, MRPS30, PLAC8, CCL19, EML3,
RNF167

Gene set: LJP006 MCF7 24H-BI-2536-10
